Organism: Homo sapiens
Source: Enrichr library RummaGEO DrugPerturbations 2025
Set type: genes differentially expressed after treatment with a drug or compound
Resource: https://rummageo.com/

Up-regulated or higher (1529):
BDP1 TMBIM1 CCND1 MUC1 LAMP3 TMEM123 XAGE3 ENAH YTHDC1 FAM111B CHMP4B OLR1 AKAP11 MTUS2 LIMA1 PSMC3 AAK1 AFTPH CDK2 CPEB4 N4BP2L2 PPP3CA PSMC1 COL12A1 E2F3
FBXL16 AMOTL2 SLC35F5 TNNI2 AKT1 KMT2C ERBB3 PLEKHF1 TLK1 ANXA11 CHRNE RPL22 ACOX1 MARCHF6 DDX17 GRHL3 NEURL1 WWC1 DNAJB14 CMTM3 KIF21A CLASP2 NDUFV3 CLDN15 FZD9
SUPT20H WNT7B CMTM6 RPS20 PSMB5 IKZF2 KLHL41 SLC44A2 EGFL8 HOXC9 LHFPL6 FNIP2 SRGAP1 CISD2 NHERF1 TMEM127 HEXB DCAF6 AMOTL1 THRB MAN1A2 ALAD DHFR PAF1 SLC49A4
MRAS NR2F1 LCORL HERPUD2 PRDM6 CEP72 FOXO6 MAPKBP1 MKI67 YEATS4 AGFG1 STT3B INSL4 RAB17 SLC25A15 PSMF1 COX20 TTLL12 CCAR1 ZMYND11 SUPT16H NBPF8 IQGAP1 TINCR LHX4
ZDHHC14 ATP13A3 EGFR SLX1B DCBLD1 NSD2 SCAF11 GCC2 PLD5 RBM23 GTF2F1 LIMK2 USP47 UBE2E3 PIK3R1 CTTNBP2 AGAP1 CHMP1B TMCO1 EIF5 CARHSP1 BAIAP2 ELF5 HEG1 RPS19
CYP2C18 NUP62 MFAP5 MEIS2 APEX2 KLHL5 RAB25 TMEM168 SPTLC1 ZFC3H1 ZNF701 PAQR4 BUB1B-PAK6 LIN28B PARVA PUS7L TPM4 FYB1 EFR3A BATF SPIRE2 TRHDE ATP8B1 FMNL2 TCEAL9
ITM2B MVP SAA2 EMP2 ARPC5 COL27A1 ALDH5A1 ANKRD23 NKD2 RBMS1 TNFSF10 TFRC HLCS RAPGEF2 POLA2 LRRC58 INTS7 RPL21 TKTL1 PTGR3 ZNF761 ZFY PI4K2B HOMER1 KSR1
SYNPO PPP2R5E RBM26 AP5B1 RPS27L RNF149 DND1 PRR5-ARHGAP8 ABCF2 XAGE2 CRTC3 PPL GM2A NUP58 HDAC5 JAG2 SQSTM1 IDH2 NENF RDX MYO1E TGFB1 ANKRD39 NOSTRIN CCNT1
NDFIP2 NOP14 SAFB2 L3MBTL2 DSTN IRAK1 TRIM38 GREM2 TUG1 CFAP210 FAH TRIM4 SKAP2 FLVCR2 DLC1 CYP19A1 DPEP2 MBNL3 SPATS2L ATP6V1A TRIML1 PEX26 EXOSC4 CSAG1 NEDD9
BRCA2 DDX59 AGAP2 SNRNP25 PRDM2 TNFRSF10B ISX SLC35E3 HOXC6 DNAJC6 DROSHA ARPC1B GATA3 CYRIB ERO1A GOPC CWC15 LGALS12 BAZ1B BEST1 ZNF860 CSNK1G1 TMPRSS2 GPD2 HBG1
APLP2 UFM1 XRN2 NIBAN2 SACK1B TSLIG3B MIURF TTC9 VNN2 RAB22A ABHD5 MPO ARL6IP5 SMC5 MICALL2 ITM2C CD2AP ATP11C GATA2 LGALS16 TRERF1 CBL PKN2 PSD4 ARHGAP10
DNASE1L1 MYD88 BCLAF1 FBXO25 CDKN2A PRSS8 TLN1 MKNK2 CUL1 F11R TJP3 BCAR1 MBNL2 CANT1 MED6 ZC3H13 CASP4 GALT SNX27 CCL28 TWF1 VPS36 EPS8 OS9 POMK
LYRM2 PDGFB C6orf132 MAGED1 LAMP1 P2RY2 DDTL PEG3 HACD2 SRPK1 TRMT2A MMAB SNAI2 SMAD5 B2M CRYBG3 MED12L TK1 TYRO3 GNB4 PAWR HMG20A SPART CDKN2AIP SACK1H
TFAP2C SREK1 DNAJC9 PLIN2 BLNK HELZ PIP5K1A C19orf12 YTHDF2 ACTN1 MED4 OSBPL11 MIDEAS TBC1D12 PHLDA2 MACROH2A1 HTRA4 PTGES PARP8 ANKRD6 OSBPL1A PBK KLHDC10 DIAPH3 NPAT
SYNJ1 SLC60A2 SLC28A3 CNDP2 DSG2 RAD23B OTULIN GRK3 NCK2 GJD3 TCFL5 MED13 MMP23B ZNF292 IL17RA B3GALT6 UPB1 SASH1 ARHGEF12 ACTR2 NAP1L1 EPC2 CEP295NL MESD KDM5D
ACTR1B RPS4Y1 MMGT1 REEP1 THSD7A FCHSD2 SLC25A23 RGS16 BRI3BP RBM22 NCOA3 WDR1 FLNB NDUFA6 TACC1 SORD TAOK3 DEPDC5 ANP32B ARFGEF3 ERVW-1 MISP3 LDLRAD3 SERINC1 SMAGP
MICALL1 PLXNA3 EEA1 RNF103 TFF1 DPEP3 SLAIN2 GLYR1 SLC9A1 TAF2 SLC15A3 TUT7 DERL1 SMDT1 VDAC3 ALPG ZHX1 CLIC3 MAN1B1 CDV3 ALG11 SLC35F6 FERMT1 IL1RN COL4A1
MPIG6B PIK3C2G SH3GL3 CCNE1 HDLBP TUBB6 RRM1 GLB1 ISM2 ELF4 JPH2 CHML ASCL2 CCDC47 HACE1 JPT2 MKRN3 GJA5 PGP EVL IRX2 CAMSAP2 FAM120A CCBE1 PIP5K1C
SLC16A3 GNA11 PGC DPP9 SATB1 CLEC16A ISLR2 SYNGR2 ADAP2 MYL4 VGLL3 SLC7A6 AGFG2 LMNA FURIN TET2 DLX6 DCAF8 BICD2 TMEM80 CASKIN2 SYNJ2 TRIP6 SPAG4 LIFR
PLXNB2 GAN BZW1 RAB31 CHRNA1 NBPF10 HAUS5 HGSNAT PROM2 HOOK1 TNKS2 GK5 FAM8A1 SDHA FHL2 EFS LY6D PON2 GTF3A CALD1 APOD ZFHX3 PRKAR1B RAB2A TMEM236
TENT5A CCNG2 FAM89A DLX5 SLC12A3 PCSK5 ZC3H18 DGKB ZNF750 MUSK CENPX BRCC3 S100P NDUFAF8 HEXIM1 ARL4C GREB1L CYRIA TMEM181 ZBED1 PIK3CB LY6L PPARG CMIP ARHGAP18
REV3L LLPH DHX34 UBE2Q2 PDPK1 HAVCR1 HEBP2 RNF207 MALT1 SPMIP9 SP8 NBPF6 E2F1 ZC3H11A POLR2J3 SMG7 ZFP91 LYPD2 AVPI1 EPS8L2 FST CLCA2 DOCK1 YAF2 ATG7
QKI SLC40A1 HNRNPR VMP1 PEAK1 CMBL CORO2A SLC16A4 NEK6 PCYT1A EI24 SNX18 RABGAP1 UBAP2 ARL11 SUCLG2 TRIM9 TM7SF3 AK1 EHBP1 GABRR1 MTUS1 UBE2E2 PAQR8 TRMT6
NFATC2IP NR6A1 MAGEA6 TNIK YDJC NIPBL SLC20A2 PTPN1 SFT2D2 KLF3 SLC25A37 PHF13 CAB39L TMEM185B SLC25A36 VGLL4 LY6E CEPT1 PIK3R3 TMEM217 KANK4 TBC1D5 RTKN2 FBXW2 SERTAD4
GPR157 EZR MSX1 TNNT2 CHEK2 TBC1D9 TOX4 PTRH2 SLC16A10 COL21A1 MTSS2 GUCY1A2 GXYLT1 CNTNAP2 NCOA1 SLC7A4 CEBPA ADCY10 ATP11A CHD7 SMOX CRACDL DOCK11 PSMD5 CALM1
HNRNPUL2 LMBRD1 PPP1R12A ATP7B PAPOLA TIFA C2orf72 FRS2 TMF1 NPC2 KRT23 PPP1R3E PCLAF CITED4 PATL2 LRATD1 SLC6A15 CRAT KTN1 NFKBIA GCSH HSDL2 MOGAT1 INIP ERC2
STK17B FDX1 ANAPC13 NBPF26 CWF19L2 ZC3H12C RAP2B PHPT1 KPNA3 EZH2 GSPT1 CAND1 TARDBP ATAD2 TPT1 MMP14 DBI COL1A1 SMIM14 C18orf54 LTO1 CNOT10 TRPM2 C9orf40 PIKFYVE
ZNRF1 POLH LEP MDM2 HAND1 HPCA ENOSF1 PITX1 SLC25A13 ZNF367 LY6G6C MCM8 PURA DDX11 UBE2H TMED8 BMPR2 RAPGEF1 IL6ST HES4 XYLB ABHD15 TMEM45B CENPE DVL3
SCUBE3 TET3 NFKB1 SLC2A1 THOP1 ARHGEF17 SYNE3 EEF1B2 RFC3 CYFIP1 MMP19 ACTN4 MAP4K5 DLX3 TRIO AGPAT5 TGFBR3 SLC30A1 HIC2 TMX1 LRP10 APOL4 XRCC2 LAMC1 S1PR2
ARID1B NECTIN3 CENPQ CHD3 THOC3 SFXN2 TLE4 ATP6V1B1 GNAI1 TRAF3 HNRNPM TACR1 PACSIN2 TENM3 HDGF WWC3 ALPP CDC42SE1 LGR4 ST8SIA1 UXS1 FAAP20 SDC1 RPLP1 SGPP1
SRSF5 CLSPN UTY TBX3 BHLHE41 HEPHL1 DEK UMPS USP3 SERTAD1 TULP1 VPS29 RPS6KA5 C1orf56 LMF2 TMEM245 AEBP2 VEZT DUS1L TDRP LRRC1 ELOVL6 C2CD2 DRAM1 CLDN4
ARHGEF11 TFDP2 PPFIA1 STK24 CMTM8 NAA50 SCAPER NOL8 DYNLT3 RAB33B CRYBG2 DYNLL2 IL36RN VPS13C CCDC14 EPAS1 ISYNA1 GIGYF2 BKGD GTF2F2 GARRE1 FNDC3B ZBTB7C SLC25A21 ST13
TPM1 PRP4K ZDHHC24 EVI5L ITPRIPL2 FBXW5 ADI1 DIS3 FAM174C ASAP1 PTPRE LAMP2 CCDC28A ADAM9 SDC4 AGBL3 CTNNAL1 MFSD11 MARVELD2 FOXO3 MPZL1 CUTA ARHGEF40 PWWP2B CRTAC1
STRN TBC1D4 MUC5B TPM3 SRRT INTS6 RNF144B RAB21 ALG5 OSTF1 SFTPA2 CD59 RAD51C UTRN EPHB4 CAPN2 PPCS UXT POLR2L MXRA7 FSAF1 IPO8 DYRK1A ZNF148 REXO2
TEKT5 STXBP1 TM9SF3 KIAA1217 C14orf180 SUCLG1 MAP3K8 FZR1 ADAM19 TIMM8B UBN1 ANO6 VPS4B PPP1R10 MAP7 SUGT1 PKIB TNNT3 S100A11 RPS21 FAM13A SH3GLB2 LAMA1 TSPAN12 LNPK
DAB2 WLS ATMIN SPOP ATG2A RAB11FIP4 MGAT4A PALLD DGAT1 ABCC5 PMM2 PLK2 TOB2 DAAM1 TRMO TRAK1 SVIP SH3GL1 BAG5 HP1BP3 SUN2 CHD8 DENND1A TGOLN2 GALNT11
MMP2 SERTAD2 EEF1AKMT1 KIF20B MYCBP2 RABL6 MYO9B LRP12 FBXW7 TCF7L2 KMT5A HOXC13 SLC43A2 QSOX1 PPIG TSHZ1 CENPB RHOBTB2 SLC39A4 ABCA12 KAT14 ZNF385A GSE1 CHD4 DHX40
NMRK1 CDH18 SP6 PCM1 C18orf32 MBNL1 TMBIM4 C1orf115 DCBLD2 PIGU USP15 TMEM94 SLC5A3 RAB14 GMPPB ABHD17A APOBR FAM3A MYOF HOXB7 MAFA TDG LYN SLC2A3 NUCB2
ADD1 DSPP MYH10 DPF3 CADPS GATAD2B UBE2J1 LMBRD2 SRSF8 WDR45 PDE4DIP APOLD1 NPIPA3 SPPL2A GOLGA4 DDX3Y GNG12 PLAC8 CLEC1A PERP UQCR11 CHCHD10 HEATR5A ZBTB7B CYBA
FRRS1 SRPRB ESPN YWHAH PGF THUMPD2 NRDE2 SLC7A2 PRRG4 RBM41 NOP56 PRC1 TTC7B MGLL KPNA2 NR2F2 UFC1 TSC22D1 NUP107 TMEM9B KRT18 NCOA7 AIF1L CCNT2 SLC12A2
TMEM184A NCAPG BBX RAP1B EPB41L3 MED19 CDKN1B P3H2 FRMD4A ANKRD17 ZNF114 STX6 ITSN2 ATP6AP1 MSX2 CMTM4 PKIA SMCHD1 PRKD3 DIO2 DLEC1 SEPTIN14 HECTD1 HES2 EPN3
RPRD2 ANKHD1 CSTA KHDC1L VGLL1 BORCS7 SEPTIN8 CILK1 C1orf21 CHRM5 FIGN RBM25 TGM1 RXRA GUK1 TMC1 SIRT7 SLC2A11 PLEC MAN2A1 ECM1 LAMB4 TMEM52B SLCO4A1 JTB
CTSB PDSS2 ABCG2 CYFIP2 RAB40B UBE2B CSRP1 TCF12 CDC42EP1 GRB2 GNAQ SRC DEGS2 CREM SKA2 INAVA AMOT LTBP1 RAI14 SLC6A19 SERPINE1 ADGRG1 SAXO5 SNAP29 CANX
LRCH1 RFXAP EXPH5 KCNJ13 CDKN2C ANKRD33B IQSEC1 ALPK3 CCT5 CD47 HIP1R TSPAN1 FXYD3 TANC2 BHLHE40 ANKFN1 OSBPL10 OBI1 NCAPH C1orf105 TACC2 ACKR3 PLEKHA6 ARRDC3 KRT19
OR4D1 AK7 RNF217 PLEKHG3 ANP32A BLVRB PPME1 TCAF1 CAV1 MITF KDM5B TNPO1 EFNA1 TOPBP1 TOR1AIP2 B3GNT2 TTR NBEAL1 GLE1 OVOL1 SFMBT1 DSC3 TBL2 INPPL1 ACKR2
SEC61A1 MNMIP1 FCGR1A BASP1 RPGRIP1 NPNT CLIP1 RRP7A VPS37B TRAM2 PHLPP1 CTNND1 GAB2 TRIM27 MTMR2 RHOU TUBB4B PCNT BTG1 IRF2BP2 TFAP2A RREB1 UPK2 FOLR2 HMGN2
SLC6A12 CRYAB CEP78 C6orf89 LMNB1 ETS2 BAZ1A ST3GAL1 MPZ IP6K3 FAM169A INCENP PTBP3 OPN1MW3 TRAPPC10 SLC9A7 BAD CXCR6 TMOD3 PHACTR2 MAP3K7 ACER3 CHMP2B STYXL2 TBC1D20
FAM78A AHRR PHLDB2 DCAF16 SGO1 BAHCC1 GASK1B RBM15 PXMP4 KCNAB2 HOOK3 CTSF NBPF14 OPLAH C19orf47 SH3BP5 AGBL5 KCTD12 DBR1 MED15 ADGRG6 FAM120AOS ATG12 CEBPD RFC5
ZNF500 UBE2F GPHRA LAMB1 PHKB STAG3 NEURL3 SLC44A3 GATA6 ZNF800 EIF2S1 IL18BP ENTPD1 SIL1 HPS1 MCAT PKP1 ATP1B3 SLC36A4 CAMK1 ADAMTSL4 DIAPH1 SLC29A2 ASXL1 FOXO4
SFTPD EIF5B AFDN TRIM5 TIMMDC1 ANXA2 UBALD2 RBM5 NPEPPS SERPINB9 CCDC117 KMT5C NPRL3 CORO1B CCDC127 CDH24 CIP2A ZBTB7A EXOSC8 SNX6 USP34 COG8 COL17A1 NHERF2 TAF1D
TPD52L1 TLE3 EIF1AY LRRFIP1 PFKP TCEAL4 LEPROT NIPAL3 ATF6 TNFAIP2 CKAP2 ACTR3 MYH9 LUC7L MYEOV ELOF1 CSF1R FBXO4 NEBL NRP2 EIF2B2 CSAG3 SUMO2 SPOPL VWA1
CDC73 P2RY6 GNS ARHGAP17 COMMD3-BMI1 TSEN34 OPTN SPRYD7 BTBD7 TCAF2 PPP1R15B SEPTIN11 MXD1 UFD1 PPY SHISA5 MCM10 PAIP2B TPR MAMDC4 COLEC12 NBPF1 TNFAIP3 LRPAP1 AIG1
PPP1R13L MXRA8 ZNF778 CTSV NAGK TMEM139 NSD3 BAG1 SPAG9 CXorf65 CYB5R1 PPM1D PRRG2 TRABD2A ADM PPT2 GSK3B BRIP1 PICALM TSPAN14 ATP6V0E1 PRR5 MORC4 RAB11FIP1 UBE2J2
CA12 ARSG SERINC2 GALNT1 POLK CSF2RA ATP6V1E1 TRIP12 RBBP8NL FOXRED2 UBE2K GPR78 NLRP2B PTPRA CNRIP1 CUL4A PPM1B ATXN7 EFHD2 CEP126 CRYBA2 DTL USP9Y SNX10 ELF3
MRPS31 NXPH3 ASAP3 SHTN1 RAD21 SELENOK CNOT2 RTN4 NCOR2 NOP9 PTK2 PTN DLX4 NRIP1 TSPAN5 SMARCA2 ARPC2 CEP57 RAB6A ZG16 CEP170B TTC3 DNPEP HLA-DRB3 DAG1
HMOX2 KRR1 FBRS ZNF512B HM13 HIF1A GULP1 RELL1 ALDH3B1 ATP2B4 TTC7A TMEM40 ZFP36L1 NPB POMP KCNV1 CPM CCSER2 STARD10 MRPS34 TTC14 MUC15 CTSZ CYBC1 BCL9L
DDB2 ANTXR2 ODR4 TAF11 FBXO9 PKP4 MYL11 COL4A2 KREMEN1 S100A2 MFHAS1 FSTL3 C11orf52 ATAD1 ARID3A CLMP FMR1 YAP1 HRNR FTH1 SLC38A10 CDC25B MORN3 SESN1 ARHGAP5
OSBP AKAP17A RAP2C NMI HMGXB4 RAB3IP AHDC1 CCND3 PLA2G12B PARP15 CCP110 SLC27A6 KRT8 ZNF280A SRSF6 KDM2A RUNX1 RBM47 ALG2 PPP1R9B SORT1 EXOC3 TIPARP PTPN14 NECTIN4
TBK1 SSR4 PLD3 CCN5 MCM3 SYTL5 NNT TIMP2 RNASEH2B BRD9 BRD2 ZNF705G CCDC92 METRNL ITGA6 ITGA1 RRM2 LMAN1 SLC39A8 ADAMTS1 ZNF37A ESRP2 ITGA5 ING3 MOB3B
CSAG2 ATOX1 PRPF40A PROSER1 HSPH1 AFAP1L1 WDR97 BEX2 IFFO2 DYNLRB2 RNASEH2C TFCP2L1 MANSC1 TMPRSS13 MYO6 DICER1 WBP1L TRIM13 SUZ12 SOCS6 SSR1 C7orf33 TSLIG2 TNIP2 NPPB
PTP4A1 ANKRD36C CCDC137 AK2 UBL4A PIGM EIF4G1 BLZF1 DUSP13A SYNGAP1 CDK19 MAP7D3 MAP4K4 SETD3 MTHFD2L SLU7 GRHL2 GPANK1 CIMIP2A IRX4 ZNF395 PLEK2 ARL6IP1 TEAD1 CTSH
ZNF540 MEIG1 CD55 CCDC125

Down-regulated or lower (684):
SOCS4, UCHL1, SUSD3, SPIRE1, PHLDA1, AZIN2, ARPC4-TTLL3, PTGS1, H1-3, RSBN1, PITPNC1, LIMD2, MICOS10-NBL1, FGF13, HDGFL3, TRNP1, EPHA4, GSPT2, BEND4, USP33, NUDT11, RADIL, TCL1A, FGF19, ID4,
PROK2, CRYGD, ATP6V1E2, DEPTOR, ENO1, CACNB1, ATP5PB, F8A1, PRRX2, SMIM10L2B, MMP9, P2RX1, GABRA5, GSTO1, TOX3, DECR1, TUSC1, PYCARD, CCL26, ZNF676, KATNAL2, DPPA5, ENPP5, TXNIP, PLSCR4,
SCG2, IFITM3, FGD4, NODAL, H2BC4, MNS1, CCDC15, CASC3, N4BP3, H4C15, ZNF257, GDF3, ZNF22, WSCD1, KCNQ2, ENPP1, FLNC, CD24, KIF1B, CBLN1, BBS9, PSMD11, GALNT14, DPH5, TOX,
RPS6KA2, RPUSD4, DTNB, HNRNPDL, TTC4, PRPH2, TSPAN18, CDCP1, KIFBP, BCAN, SYNE4, ERCC2, JAML, CTHRC1, TSPAN2, FKBP1B, TEX30, ARL3, ANOS1, GAD2, ZNF729, TUBB2A, MTHFD2, OSBPL5, PCDH10,
CLCN4, GPT2, PABPC4L, CR1L, EFEMP1, BARX1, EPHX3, UNC5D, HRH2, FZD2, NECAB1, ARSL, C14orf132, SPOCK1, DRD5, SALL1, ZNF98, SALL2, DHX33, ZDHHC9, DPYSL3, IRS2, EFEMP2, FOXA3, PPP1R26,
CCNJ, FBXO16, NKD1, DRC11, LEFTY1, HELZ2, TMSB15B, RPA3, LYAR, GPNMB, VRTN, TLCD3B, LARS1, FYN, RBPMS2, SLC7A3, PPP1R1B, SHC2, TTC39B, TFPI2, DENND10, SEMA6A, EHD2, SNTA1, ZNF208,
FAHD2B, PPP2R2C, ZNF550, RARRES2, ARAP3, JPH1, AIFM2, ENPP4, FGF4, PVR, KIF1A, CBX6, INTS6L, PPP1R1A, CNNM1, TAFA5, SDC2, TMEM216, NANOG, STK33, SRPX, GARIN1B, RESF1, TMEM220, BCAT1,
ARG2, HRC, MRPS18C, GPR27, SLC7A1, JARID2, CSE1L, CERS6, ALDOC, MT2A, MT1E, TMTC1, ANKRD29, H2BC1, LCK, OLFM1, SLC5A9, ELOVL4, LRRC4B, CASZ1, DUSP6, IPCEF1, CDH26, ZNF300, CALCOCO2,
BEND5, KIF5A, POU3F1, KCNQ1, CXXC1, ARRDC2, SLC16A2, ACADS, MRPL51, MAD2L2, HACD1, SPINK5, H2BC14, GAP43, PRDM14, AGBL1, FSTL4, ANXA6, C1R, LPAR3, GMPR, ZNF512, CCDC124, FASTKD1, HOXA7,
INKA2, PHGDH, RPL22L1, FABP5, ZNF709, UMODL1, TP53I11, ATRX, PDLIM4, EHHADH, FBXO44, PODXL, TGFB1I1, UGCG, PRKCA, PTTG1, COL18A1, RHEBL1, THEMIS2, PDZD4, MEIOB, TMEM183A, SCG3, ADAMTS12, HMGA2,
SYT10, BMERB1, ZNF717, CNGA1, FSTL1, GAS7, OXCT1, PARM1, MAGED4B, CAVIN3, TFAM, TERT, GNPDA1, CERS1, HEY2, APBA2, NDUFB7, PCOLCE2, SRSF12, NDC1, NPIPA5, WIPF3, GYG1, PTPRN, GGCT,
MTSS1, TCEA1, ELOVL5, SCARA5, HIPK1, EDA, EXOSC9, PCSK9, CISD3, CCL2, ALDH2, POGLUT2, FBLL1, CAMKK1, BRINP1, VSNL1, ZNF354C, EIF1AX, PDHA1, PFDN4, RET, MEF2B, VRK1, PTK7, PRSS21,
DCLK1, GALP, TCL1B, STAT5A, RHBDD1, GLI3, GYG2, DENR, PTAFR, LOXL1, PDE5A, MRPL10, CCDC181, LAIR1, SCN5A, CD81, HOXA13, MAGEH1, CBX2, RAB39B, UNC13A, TEX15, SNURF, PAPSS2, ABI3,
BTN2A2, DMRTA1, PTPMT1, CDH15, MT1H, ZIC3, AK4, NKX1-2, SFRP2, CCNJL, UGT8, FAM174B, SCAMP1, FMN2, UACA, GJA1, GAL3ST3, ZSCAN10, BNIP3, PTPN5, UBE2S, C19orf85, DYNC1I1, SEPHS1, ZNF649,
INA, DHRS4L2, LVRN, SMIM10, ZNF35, ZNF606, CARS1, BACE2, VENTX, P2RY1, NACAD, IFT46, LRRC20, SLC38A1, HPGD, GRID1, ZNF618, SFRP1, SMARCA1, ARMC1, SAMHD1, AJAP1, MUCL3, ZIC5, NCS1,
ARMH4, SCAMP5, SLC4A7, PLAAT3, CACHD1, TCF7L1, WNK3, CERK, CXCL14, LRP3, HS3ST3A1, RASD1, APBB1, ASH2L, PSMB6, CFH, TSC22D3, TMEM271, HMX1, ADCY1, CLSTN1, GPX3, CLEC4D, MRPS35, SPATA6,
FXR1, LRCH2, PDE9A, WDHD1, FAM171A1, GARIN5A, LMCD1, PRUNE2, HLA-C, RBIS, MT1G, SURF6, RSPH10B2, CXCL12, FCHO1, CFAP53, VAT1L, ARMCX2, MAGEB2, MUC12, GOLPH3L, CA4, ATPAF1, ARC, TRABD2B,
FAM222B, NTS, TRO, IRX1, L1TD1, ZIK1, EIF1, MID2, DPPA4, USP44, STK39, SUGCT, TUBB4A, PCDH18, TBCA, CA8, IFI16, ARHGAP22, SALL3, PRELID1, CMKLR1, ECI2, OLIG2, CCDC88A, RBMX,
CRYM, DCP1B, PCDHB15, ZNF462, PRKAR2B, LRRN1, SERBP1, KCNN1, TARS1, MCRIP2, TUB, TMEM37, HSPA9, CISD1, GNG4, IGLON5, C8orf88, PCDHB5, NMU, SHMT2, RNF41, MACF1, TTLL7, TRIB2, CRMP1,
HLA-A, GAD1, PTPN13, CREB5, KDR, SOX21, MYO1D, CDIP1, LRIG3, PLEKHA5, SUSD2, SYT6, DDR2, PTPRZ1, UGT3A2, PRAC1, CACNA2D1, MAP3K21, KCNK15, KCNS3, KLF7, LDB2, NUP93, RHBDL3, FABP6,
PALD1, STEAP2, ARHGEF25, ARMCX3, RHOT1, KCNJ12, PLAAT5, UTF1, NUDT10, DNAAF3, RPL5, EGLN3, SLC4A3, GDAP1L1, CXADR, MPP3, RAN, CFP, GET1, THY1, GUCA1ANB-GUCA1A, CYP2R1, NHLH2, ITM2C, MARCKS,
TERF1, ZSWIM6, BLVRA, GPRC5B, LRRC9, TSPO, FOXL2, CLEC2L, ALS2CL, JADE1, ZNF827, ZNF16, PKN1, SH3RF3, G0S2, UBE2D2, PREX2, GATA5, MYOZ3, PEX5, ATP1B2, CAMLG, FOSL1, LYPD1, EEF1A2,
TOX2, AKIRIN1, LIM2, RBP1, PRSS12, MSH6, VCAN, TRIM25, LEFTY2, CSDE1, PRTFDC1, C8orf34, FBXO17, ZFAND4, POLE4, SVEP1, PCDHB12, LRRC8C, SCRN1, KHDC3L, LPAR1, PCDHB16, GPC6, ZNF334, C12orf57,
ACTR5, RPF1, NPPC, VSIG10, ATP12A, GABARAPL1, COL20A1, CKB, GSTP1, GPAT2, JPH3, AGL, GALNT8, SLITRK4, LYPD6, DCLRE1B, ZNF418, ERGIC1, H2AC4, IRX3, FXYD6-FXYD2, STOX2, DGCR6L, SLC25A46, CENPV,
GPC3, TRDN, RAB3B, PLP1, CDCA7L, PTP4A3, SLC7A11, ALDH3A2, PHB2, CALB1, CHAC1, RPS8, CRABP2, MTDH, LRFN4, CAPN13, SOX2, CBR1, ASPHD2, B4GALNT1, SMIM18, YARS2, ZRSR2, PPP1R14A, AUTS2,
MLEC, DOC2B, IRS1, GABRB3, WDR35, RDM1, MYO3A, DLK1, EDARADD, EML1, ENPP2, RIBC2, UST, SHC3, GPR162, POMC, VEGFB, TCF7L2, UGT3A1, RAP1GAP, LPAR4, LHFPL1, FNDC4, KIF1C, SLCO4C1,
GFPT2, STAB1, RAC2, MORF4L1, IL15, REPS2, TUNAR, APELA, MT1M, NLGN1, TUBA1A, CTBP2, ARL4A, TLL2, SNCAIP, ADCYAP1R1, GBGT1, EIF4A1, NEFH, MRC2, SCGB3A2, PSIP1, NGFR, PAG1, GRB14,
DKK3, ZNF711, KRTCAP3, ALKBH3, EPB41, HPN, IFIT5, NAP1L2, RTL8B

Set: GSE216043 3 V 6 CISPLATIN HUMAN
Study: GSE216043
